Organism: Homo sapiens
Source: Harmonizome dataset NIBR DRUG-seq U2OS MoA Box Gene Expression Profiles
Set type: drug perturbation
Association: gene-drug perturbation associations by differential expression of gene following drug perturbation
Measurement: gene expression by RNA-seq

Increased expression (8):
- PPDPF (pancreatic progenitor cell differentiation and proliferation factor)
- VAPA (VAMP associated protein A)
- NDUFAF8 (NADH:ubiquinone oxidoreductase complex assembly factor 8)
- DTYMK (deoxythymidylate kinase)
- DLL1 (delta like canonical Notch ligand 1)
- RPL31 (ribosomal protein L31)
- HSP90AB1 (heat shock protein 90 alpha family class B member 1)
- RACK1 (receptor for activated C kinase 1)

Decreased expression (9):
MXI1 ATP6AP1 CENPS-CORT LCK NFKBIA RPS12 FGF13 ZHX2 SLC39A10

Gene list: CA-48-JF51_10uM
Dose=10uM, 2-Hexynyladenosine, Adenosine A2A Agonists;Adenosine A3 Agonists targeting ADORA2A, ADORA3 (Novartis, 10020580)
Link: https://pubchem.ncbi.nlm.nih.gov/compound/10020580
